Organism: Homo sapiens
Source: Enrichr library RummaGEO DrugPerturbations 2025
Set type: genes differentially expressed after treatment with a drug or compound
Resource: https://rummageo.com/

Up-regulated or higher (987):
ABCA2, ABCA7, ABCB1, ABHD17A, ABI1, ABTB1, ACAA2, ACAP3, ACD, ACO1, ACSF3, ACSL1, ACTL6A, ADAMTS1, ADAMTS2, ADARB1, ADGRB1, ADGRB2, ADGRB3, ADGRE5, ADM, AFAP1L1, AFAP1L2, AGAP1, AGAP2,
AGAP9, AGPAT1, AGTRAP, AK1, AKAP8L, AKNA, AKTIP, ALAD, ALKBH6, AMH, AMOTL2, ANAPC2, ANKRD27, ANKS1A, ANKS4B, ANKZF1, ANO7, ANXA11, AOC2, AP5B1, APBB1, APLP1, APOE, ARGFX, ARGLU1,
ARHGAP33, ARHGAP40, ARHGEF16, ARHGEF17, ARHGEF5, ARHGEF7, ARK2N, ARMCX3, ARMCX5, ARRDC1, ASB12, ASXL1, ATAD3B, ATAT1, ATF3, ATG2A, ATG9A, ATN1, ATOSA, ATOSB, ATP6V0A1, ATP6V1C1, ATP6V1H, ATP8B2, ATXN1L,
B2M, B3GNT3, B3GNT9, BAG3, BAIAP2, BBC3, BBS12, BCAN, BCORL1, BEX2, BFSP1, BLOC1S3, BRD3OS, BRD4, BRD8, BRINP3, BRMS1L, BRPF3, BSDC1, BSPRY, BTN2A1, BTN2A2, BTN3A1, C17orf78, C1orf116,
C1orf159, C20orf96, C21orf58, C2CD2L, C2orf68, C5orf63, CA2, CACNG6, CADM4, CAMK2A, CAMK2N2, CAMSAP3, CARD14, CARD6, CARHSP1, CASC3, CASP3, CASP8, CASZ1, CBFA2T2, CBX4, CBX8, CC2D1A, CC2D2A, CCDC120,
CCDC149, CCDC22, CCDC50, CCDC69, CCNL2, CCR6, CD19, CD247, CD9, CDC6, CDH10, CDH12, CDH26, CDIPT, CDK11A, CDK11B, CDKN2D, CDR2, CDS2, CDX2, CEBPD, CELF5, CELSR3, CENPC, CENPT,
CEP104, CEP131, CEP15, CEP44, CEP95, CFAP206, CFAP20DC, CFAP410, CFAP45, CFHR3, CHMP1B, CHRM4, CHST12, CIRSR, CIZ1, CLASRP, CLCN2, CLCN4, CLCN7, CLCNKB, CLEC16A, CLIP3, CLPTM1, CLPX, CLSTN1,
CLTB, CMC4, CMIP, CMTR1, CNTRL, COA5, COG1, COL1A1, COL4A4, COL4A5, COLQ, COPRS, CORO1B, CORO6, CPE, CRB1, CREBRF, CRIP3, CRMP1, CRYBA2, CSRNP1, CSTF2, CTAGE8, CTBP1, CTDP1,
CTIF, CTNNA1, CTNNBIP1, CTSA, CTSD, CTSV, CWC25, CYSRT1, CYTH1, CYTH2, DACH2, DBF4B, DBR1, DCAF15, DCAF16, DCAF7, DCLRE1A, DCPS, DDHD2, DDX46, DDX5, DEXI, DGKD, DGKQ, DKK3,
DMPK, DNAAF11, DNAH17, DNAJC15, DNAJC16, DNALI1, DNASE1, DNMT1, DOC2A, DOCK3, DOK3, DOK5, DOK6, DOK7, DONSON, DPEP2, DPYSL4, DSEL, DTNA, DUSP22, DUSP3, DUSP8, DVL1, DYM, DYNLL2,
DYNLT3, DYRK1A, DYRK1B, E2F8, EDA, EDC4, EDIL3, EFHD2, EFNB2, EFR3A, EGFL7, EGFL8, EGR1, ELF4, ELL, ELMO3, ELP2, EMILIN2, EML6, ENGASE, ENKD1, ENTPD6, ENTPD8, EOLA1, EPCAM,
EPM2AIP1, ERAP2, ERCC6L2, ERGIC1, ERICH5, ERN1, FA2H, FAAH2, FAHD1, FAM111A, FAM111B, FAM131A, FAM13B, FAM193B, FAM219A, FAM222A, FAXDC2, FBRS, FBXL17, FBXL6, FBXO27, FBXO3, FBXO8, FCHSD1, FEZF2,
FGFR1, FGFRL1, FILIP1, FITM2, FLG, FNBP1, FOXF2, FSCN1, FTSJ1, FXYD7, FZD6, FZR1, GABBR1, GABRQ, GAK, GALT, GANC, GATA6, GATD1, GBA2, GCA, GDF15, GFI1, GFPT2, GGH,
GHDC, GIGYF1, GINS4, GIPC1, GJB7, GJD3, GK, GLI4, GLIS3, GMIP, GNA11, GNAL, GNL3L, GOLGA2, GOLGA4, GOLGA8O, GOLGB1, GORASP1, GPATCH1, GPKOW, GPR137, GPR156, GPR174, GPR37, GRIPAP1,
GRN, GSN, GTF2E1, GTPBP2, GUCY1B1, H1-2, H2AC19, H2AC25, H2AC6, H2BC11, H2BC21, H2BC26, H4C15, HAAO, HAP1, HAUS1, HAUS3, HAX1, HBP1, HCCS, HCFC1, HCN2, HDAC1, HDAC5, HDAC6,
HELZ2, HERC3, HERC4, HERC5, HEXD, HID1, HIF1AN, HLA-DQB2, HLA-DRB3, HLA-E, HNRNPH2, HNRNPUL2, HOMER2, HOOK2, HPS3, HPSE, HS1BP3, HSD17B13, HSF1, HYDIN, ID4, IER5L, IFFO2, IFIH1, IGF2R,
IGHMBP2, IKBKG, IL6R, ILK, ILRUN, INPP5E, INPP5F, INTS8, IP6K1, IQGAP3, IQSEC1, IRF7, IRS2, ITPR3, ITSN1, JMJD7-PLA2G4B, JPH3, JUN, JUND, JUP, KAT2A, KCNJ15, KCNS1, KCNT1, KDF1,
KDM2A, KDM3A, KDM4B, KDM4C, KDM5B, KHDC1, KIAA0319, KIF18B, KIF3C, KIFC2, KIFC3, KLF6, KLHL14, KLHL17, KLHL21, KLHL24, KLHL36, KLRG2, KMT2B, KMT5B, KRT19, KRTAP19-5, LAMP1, LAMP2, LASP1,
LEMD2, LHB, LIPH, LMNA, LMNB2, LONP1, LPAR2, LPCAT4, LRCH4, LRP2, LRRC3, LRRC8E, LRRFIP1, LRRK1, LSR, LXN, LYN, LZTFL1, LZTS1, LZTS3, MADD, MAFG, MAFK, MAGED4, MAGEH1,
MALT1, MAMLD1, MAP1LC3A, MAP1LC3B, MAP1S, MAP2K6, MAP3K14, MAP3K3, MAP6, MAPK8IP1, MAPK9, MAPRE2, MAPRE3, MAST3, MAT1A, MAU2, MBD1, MCM3AP, MCOLN1, MDGA2, MED25, MED26, MEF2D, MEIS3, MELK,
MEX3D, MFAP2, MFN2, MFSD1, MFSD12, MGAT4B, MIB2, MIDN, MIGA2, MIS18A, MLH1, MLLT1, MOB2, MON1B, MORF4L2, MORN3, MPPE1, MPZ, MRNIP, MROH1, MSL3, MTHFR, MTM1, MTMR1, MTRF1L,
MXD1, MYCBPAP, MYEF2, MYH14, MYOM1, NAALAD2, NADSYN1, NAGPA, NANOGNB, NAP1L3, NAPSA, NATD1, NBR1, NCCRP1, NDOR1, NDRG3, NDST4, NDUFAF2, NDUFAF7, NEDD4L, NEK3, NFKB2, NFXL1, NHERF1, NHS,
NKRF, NLRP11, NMT2, NOC2L, NOL8, NOMO3, NPC1, NPEPL1, NPHP4, NPHS1, NPTX1, NR0B1, NR2E1, NR6A1, NRIP1, NRIP3, NRP1, OAS3, OCEL1, OCRL, OGDHL, OIP5, OLIG1, OPTN, OR10A6,
OR52E4, OR6C75, OTUD1, OTUD5, OVGP1, P2RX5, PAIP2, PARP14, PBXIP1, PCBP4, PCDHA1, PCDHA10, PCDHA2, PCDHA3, PCDHB2, PCDHB3, PCGF3, PCMTD1, PCNT, PCSK1N, PCYT1A, PDE4C, PDE4DIP, PDK2, PDZD4,
PEPD, PEX14, PGR, PHF13, PHF21A, PHF8, PHLPP1, PIF1, PIGG, PIGQ, PIK3C3, PILRB, PINK1, PKD1, PKIB, PKMYT1, PKP4, PLAAT3, PLAC1, PLCH2, PLCL1, PLEKHG2, PLEKHM1, PLPP6, PLPPR2,
PLXNA1, PLXNB1, PLXNB3, PM20D1, PML, PMP22, PNMA8B, PNPLA2, PNPLA7, POFUT2, POLG2, POLGARF, POMT1, PPFIA3, PPM1B, PPP1R15A, PPP1R16A, PPP1R26, PPP1R9B, PPP2R2C, PRDM16, PRG2, PRKCB, PROSER1, PROSER3,
PRPF18, PRPS2, PRR14, PRR36, PRRG1, PSMD2, PTGES2, PTPN23, PTPN3, PTTG1IP, PUDP, PXDN, PXMP4, QPCT, QRFPR, QSOX2, RAB5C, RAB9B, RABGGTB, RAD18, RAD50, RAD9A, RAI1, RAI2, RALB,
RAP1GAP, RAP1GAP2, RAPGEFL1, RASSF6, RASSF7, RB1CC1, RBM20, RBM33, RBM47, RBM5, RBP7, RBPMS2, RECQL4, RELL2, RELT, REPIN1, REPS2, RERE, RFFL, RFX6, RGL2, RGPD1, RGS9BP, RHBDL1, RHOB,
RHPN1, RIC3, RIMS2, RIPK2, RIPK4, RIPOR1, RMC1, RNASEH2A, RNASEH2C, RNF122, RNF123, RNF128, RNF13, RNF38, RNF44, RNF6, RNMT, ROCK1, RPGR, RPUSD1, RSPH3, RTKN, RTL8C, RTN2, RTTN,
SACK1D, SALL3, SAMD9, SAR1B, SCAF4, SCAP, SCRN1, SEC14L3, SEC16A, SEC31B, SEMA4D, SENP2, SEPSECS, SERINC1, SERINC2, SERPINB1, SERPINB8, SERPINB9, SETD1A, SEZ6L2, SFXN3, SGCZ, SHCBP1, SHROOM2, SHTN1,
SIN3B, SIRT6, SKA1, SKI, SKIC2, SLC12A6, SLC16A2, SLC25A14, SLC25A27, SLC27A2, SLC27A3, SLC2A12, SLC30A3, SLC35E2B, SLC36A1, SLC37A2, SLC39A6, SLC39A7, SLC41A3, SLC46A3, SLC49A3, SLC75A1, SLC9A5, SLC9A7, SLC9D1,
SLIT2, SLITRK5, SLU7, SMAD2, SMARCA1, SMARCA2, SMPD1, SMURF2, SNAPC4, SNPH, SNX12, SNX15, SPAG1, SPAG9, SPCS2, SPICE1, SPIN3, SPNS1, SPOCK3, SPSB3, SPTBN4, SQSTM1, SRBD1, SRC, SRPK3,
SRRM5, SS18, SSH3, STAT1, STAT3, STAT5B, STIM1, STIM2, STK24, STOM, STX3, STX7, STXBP2, SUPT5H, SWAP70, SYNGAP1, SYNM, SYT12, SYT3, SYTL5, SYVN1, TAF1C, TAF4B, TAPBP, TASP1,
TBC1D17, TBC1D9, TBX1, TCEAL6, TCF15, TCHP, TES, TEX2, TFAP2A, TFCP2L1, TFDP2, TFE3, TFEB, TFRC, TGFA, TGFBR2, THNSL2, TJAP1, TK1, TKTL1, TM6SF2, TMBIM1, TMEFF2, TMEM201, TMEM25,
TMSB15B, TNK1, TNK2, TOX4, TP53BP2, TP53INP2, TPD52L1, TPGS1, TPGS2, TPM2, TPM4, TPRA1, TRABD2A, TRADD, TRAPPC10, TRAPPC8, TRIM3, TRIM38, TRIM39, TRIM5, TRIM52, TRIM56, TRIM62, TRMT2B, TRO,
TSC1, TSPAN15, TSPAN17, TSSK3, TTLL3, TUBB3, TUBB4A, TUBGCP4, TUFT1, TYK2, UBAP2, UBE2Q1, UBIAD1, UBN1, UBOX5, UBTD1, UHRF2, ULK1, UNC119, UNC93B1, UQCC3, USB1, USP19, USP21, USP7,
VAMP7, VASP, VAV1, VDR, VEZF1, VPS11, VPS26C, VPS28, VPS37C, VPS4B, WASF2, WASF3, WASHC2A, WDR45, WFIKKN1, WIF1, WIPF2, WIPI1, WIZ, WNK4, WRAP73, WWP2, YIF1B, YJEFN3, YJU2B,
YPEL3, YPEL4, YPEL5, ZC4H2, ZDHHC9, ZFP41, ZFTRAF1, ZFYVE19, ZFYVE28, ZIK1, ZMYND10, ZMYND19, ZNF100, ZNF160, ZNF205, ZNF212, ZNF224, ZNF275, ZNF276, ZNF28, ZNF320, ZNF331, ZNF333, ZNF334, ZNF350,
ZNF429, ZNF43, ZNF433, ZNF438, ZNF441, ZNF442, ZNF470, ZNF491, ZNF493, ZNF501, ZNF525, ZNF563, ZNF595, ZNF66, ZNF671, ZNF682, ZNF696, ZNF700, ZNF701, ZNF703, ZNF726, ZNF730, ZNF738, ZNF761, ZNF763,
ZNF808, ZNF813, ZNF83, ZNF85, ZNF878, ZNF888, ZNF91, ZNF93, ZRANB1, ZSCAN16, ZSCAN9, ZYX

Down-regulated or lower (1586):
AANAT, AARS1, ABCA3, ABCB10, ABR, ABRAXAS1, ABTB3, ACADS, ACADVL, ACIN1, ACO2, ACOT2, ACSM3, ACTA2, ACTN1, ACTR10, ACYP1, ADAMTS15, ADAMTS3, ADAMTS5, ADAR, ADD3, ADGRA2, ADGRE2, ADGRG2,
ADIPOR2, ADM2, ADORA2B, ADPRM, ADSL, ADSS2, AEBP2, AEN, AFF2, AFF3, AGK, AGPAT3, AGPAT5, AIFM2, AK2, AK4, AKAP10, AKAP5, AKR1B10, ALDH1A2, ALDH1B1, ALDH2, ALDH3A2, ALDH5A1, ALDH6A1,
ALDH9A1, ALDOC, ALG10B, ALG6, ALKBH5, AMMECR1, AMOT, ANGEL2, ANKFY1, ANKLE2, ANKRD24, ANKRD9, ANP32E, AP1S2, APEX1, APOBEC3C, APOBEC3F, APOLD1, AREL1, ARF6, ARFGAP3, ARHGAP19, ARHGAP44, ARHGAP8, ARHGEF10,
ARHGEF6, ARL17B, ARL4A, ARMCX2, ARRB2, ARRDC4, ARTN, ASAH1, ASIC1, ASNS, ASS1, ATF4, ATL3, ATP2A2, ATP2B1, ATP5MJ, ATP6V1B2, ATPAF1, ATPAF2, ATXN10, ATXN7L3B, B4GALNT1, B4GALNT3, B4GALT2, B4GALT5,
B9D1, BACC1, BACE1, BACE2, BAG5, BAMBI, BAZ1A, BAZ1B, BBS4, BCAR3, BCAT1, BCKDHB, BCL11B, BCL7A, BCOR, BCR, BHLHE22, BHLHE40, BID, BIN3, BLOC1S2, BMAL2, BMP1, BMP2, BMP3,
BMP7, BNIP3L, BORCS5, BRF1, BRI3BP, BRINP2, BRIX1, BRMS1L, BTBD1, BTBD2, BTBD6, BTBD7, BTF3L4, BTG2, C10orf143, C14orf119, C14orf39, C17orf100, C1D, C1QBP, C1QL4, C1QTNF6, C22orf23, C2CD2, C2CD5,
C5orf22, C6orf58, C8orf33, CA12, CA5B, CABIN1, CACNA1C, CACNG4, CADM1, CALCB, CALM1, CAMK1D, CAMK4, CAMKK1, CAMKK2, CAND1, CAPN1, CAPN2, CARNMT1, CARS1, CARS2, CBFB, CBX5, CBX6, CBY1,
CCAR2, CCDC117, CCDC134, CCDC25, CCDC59, CCDC8, CCDC85C, CCDC88C, CCDC91, CCNB1IP1, CCND1, CCND2, CCNK, CCNT1, CD83, CD99, CDC14A, CDC42BPB, CDC42EP1, CDC42SE1, CDCA2, CDCA4, CDH11, CDH15, CDH19,
CDH24, CDK16, CDK2, CDKL1, CDPF1, CELSR1, CENPV, CEP128, CEP83, CERCAM, CERK, CERS1, CERS6, CFAP73, CFL2, CHAC1, CHD1L, CHD3, CHMP4B, CHMP7, CHODL, CHST11, CHST3, CHTOP, CHURC1,
CISD3, CKAP4, CLDN1, CLIC4, CLMP, CLN5, CLN8, CLU, CLXN, CLYBL, CMAS, CNIH1, CNIH3, CNN3, CNNM1, CNOT2, CNOT7, CNPY2, CNRIP1, CNTN4, CNTNAP2, CNTROB, COA8, COCH, COG2,
COL14A1, COL23A1, COL2A1, COL3A1, COL4A2, COL5A1, COL6A1, COL6A2, COLEC12, COLGALT2, COMMD10, COPS3, COPS7A, COQ6, COX10, COX15, COX16, COXFA4L2, CPNE7, CPNE8, CPSF2, CPSF6, CPT2, CRELD2, CRK,
CRKL, CRTAC1, CRYZ, CS, CSF1, CSGALNACT1, CSNK1A1, CSNK1E, CSPG5, CSRP2, CTDNEP1, CTNNA3, CTSB, CTSO, CUX2, CXCL12, CXCL16, CXorf38, CYB561, CYB5D1, CYB5R3, CYCS, CYP2J2, CYP51A1, CYRIB,
CZIB, DACT1, DARS2, DBN1, DBT, DCAF5, DCAKD, DCBLD1, DCD, DCLK1, DCP1B, DCTN6, DDIT4, DDN, DDR2, DDX24, DDX3X, DDX47, DEAF1, DEGS1, DERA, DERL2, DESI2, DGCR2, DGCR6L,
DGCR8, DGLUCY, DHCR24, DHX33, DICER1, DIS3L, DKC1, DLAT, DLC1, DLGAP1, DLGAP3, DLST, DLX1, DLX5, DMKN, DMTN, DNAJC6, DNAL1, DNER, DNM1L, DOCK11, DOCK5, DPH1, DPH3, DPH5,
DPYSL2, DRG2, DTD2, DUSP4, DVL2, DYNLT2B, EBF2, EBF4, ECH1, EDA2R, EDARADD, EEF1AKMT2, EEIG2, EFEMP1, EFNA1, EFNB1, EGFR, EGLN3, EIF1AX, EIF2B2, EIF2S1, EIF2S3, EIF3L, EIF4A1, EIF4B,
EIF4EBP1, EIF4ENIF1, EIF5, EIF5AL1, ELAC2, ELOA, ELOVL6, ELP3, ELP5, EMC6, EMG1, EMID1, EML1, ENC1, ENDOD1, ENO2, ENPEP, ENPP2, ENSA, ENTPD4, ENTPD5, EPHA4, EPHX2, EPN2, EPRS1,
ERG28, ERI1, ERICH1, ERLIN2, ERMAP, ERMARD, ERO1A, ESCO2, ETFDH, ETFRF1, ETV1, EVA1C, EWSR1, EXD2, EXT1, EXTL3, FAAP100, FABP5, FADS2, FAM120B, FAM120C, FAM133B, FAM13C, FAM161B, FAM167A,
FAM177A1, FAM20A, FAM20B, FAM20C, FAM216A, FAM234B, FAM3C, FAM86B1, FAR2, FASN, FASTKD3, FBLN1, FBLN5, FBXL7, FBXO16, FBXO21, FBXO25, FBXO32, FBXO4, FBXW8, FCF1, FCGBP, FDFT1, FDXR, FERMT1,
FERMT2, FGF13, FGF17, FGF21, FGFBP1, FHIP2B, FKBP10, FKBP11, FKBP3, FLII, FLRT2, FLRT3, FLT3, FN1, FOLH1, FOSL1, FOXA1, FOXB1, FOXG1, FOXM1, FOXN3, FOXO3B, FOXRED2, FRMD6, FRMPD2,
FSTL1, FUT9, FXR2, FXYD6-FXYD2, FZD9, G2E3, G3BP1, G6PC1, GABRB3, GAGE1, GALC, GALNT15, GALNT2, GALP, GAMT, GAPDH, GARS1, GAS6, GAS7, GATA4, GATC, GATM, GCNT1, GDAP1, GDF11,
GEMIN2, GEMIN4, GFRA1, GGPS1, GHR, GID4, GID8, GIT2, GJA1, GJB2, GLMN, GLOD4, GLUL, GMFB, GMPR2, GNAZ, GNB3, GNG12, GNG4, GNPNAT1, GNPTAB, GOLGA8B, GPAM, GPBP1L1, GPCPD1,
GPR161, GPRASP2, GPRC5A, GPRC5B, GPS2, GPT2, GRAMD4, GRB10, GRHL2, GRIA3, GRIK3, GRM8, GRPEL2, GSTA4, GSTP1, GSTT2B, GSTZ1, GTF2A1, GTF2H3, GTF2I, GTSE1, GUCD1, GUCY1A1, GXYLT1, HACD3,
HASPIN, HAUS4, HDHD2, HDHD5, HEATR5A, HECTD1, HGSNAT, HHAT, HHIP, HIBADH, HIC2, HIF1A, HIRA, HMGA2, HMGCL, HMGCLL1, HMGCR, HMGCS1, HMGN2, HMGXB4, HNRNPU, HOPX, HOXA10, HOXA3, HOXA5,
HOXA6, HOXA9, HOXB2, HOXB6, HOXB8, HOXB9, HOXC11, HOXC12, HOXC13, HOXC4, HOXC6, HPDL, HPS4, HRK, HS3ST3A1, HS3ST3B1, HSCB, HSD17B6, HSD17B8, HSP90AA1, HSPA1B, HSPA1L, HSPA8, HSPA9, HSPB1,
HSPB3, IARS1, IARS2, ID3, IDH2, IDI1, IFI16, IFI27L1, IFITM1, IFITM2, IFRD1, IFT43, IGDCC3, IGDCC4, IGFBP5, IGSF1, IL12RB2, IL17D, IL20RA, IMMP2L, INA, ING1, INHBE, INKA2, INPP5K,
INSIG1, INSM1, INTS10, INTS9, IPO8, IQGAP2, IRAK3, IRF2BPL, IRS4, ISCA2, ISM1, ITGA10, ITGA4, ITGA8, ITGAE, ITIH6, ITPRIPL2, IVD, IVNS1ABP, JADE3, JAG1, JAG2, JCAD, JDP2, KBTBD11,
KCNG1, KCNJ2, KCNJ8, KCNK1, KCNK2, KCTD15, KCTD8, KCTD9, KDM5C, KDM6A, KHDRBS3, KIAA0753, KIAA0930, KICS2, KIF13B, KIF26A, KIF26B, KLC1, KLF10, KLHDC2, KLHL22, KLHL42, KMT5A, KMT5C, KNTC1,
KPNA6, KREMEN1, KRR1, KRT8, KRTAP11-1, KTN1, L3MBTL2, LAMA2, LAMB1, LANCL2, LARGE1, LARS1, LBR, LDHD, LDLR, LEPROTL1, LETMD1, LGMN, LGR5, LHFPL3, LHPP, LHX8, LIAT1, LIF, LIMA1,
LIMCH1, LIMK2, LIN7A, LIPE, LIX1L, LLGL1, LLPH, LONRF1, LONRF3, LOX, LOXL2, LOXL3, LPAR3, LPCAT1, LPCAT3, LPL, LRATD1, LRATD2, LRFN4, LRIG3, LRPPRC, LRRC41, LRRC8B, LRRC8D, LRRCC1,
LRRN1, LRRTM4, LSAMP, LTBP3, LY6G6F, LYPD1, LYRM2, LYSET, LZTS1, M6PR, MACROD1, MAF, MAGOHB, MAK16, MAL2, MANEAL, MAP2K4, MAP4K5, MAPK1, MAPK12, MAPK1IP1L, MAPK7, MAPK8IP2, MAPKAPK5, MARCHF9,
MARCKS, MARK3, MARS1, MARVELD1, MAT2A, MATR3, MAX, MBOAT1, MBOAT7, MCAT, MCL1, MCPH1, MDGA1, MDK, MDM2, MDP1, MED11, MED14, MED31, MED9, MEF2B, MEOX2, METAP1, METTL16, METTL17,
METTL2B, METTL3, METTL4, METTL8, MEX3A, MFHAS1, MGST1, MICALL1, MICU3, MIDEAS, MIMS2, MINDY3, MINK1, MIPOL1, MIS12, MIURF, MLEC, MLH3, MMACHC, MMP14, MMP16, MMRN1, MN1, MOAP1, MOV10,
MPDU1, MPG, MPHOSPH9, MPRIP, MRC2, MREG, MRM3, MRPL42, MRPS15, MSI1, MSMO1, MSRB3, MSX2, MTA1, MTARC1, MTCL2, MTHFD1, MTHFD1L, MTHFD2, MTMR7, MTMR9, MTURN, MTUS1, MUSK, MXRA7,
MYBBP1A, MYD88, MYH10, MYH3, MYO1E, MYOM2, NAA25, NADK2, NALCN, NAP1L1, NAPEPLD, NAT8, NBPF15, NCBP3, NCDN, NCKAP5, NCOA3, NCOR1, NDC1, NDEL1, NDNF, NDRG1, NDRG2, NDUFS2, NEBL,
NECAP1, NEFL, NEFM, NEIL2, NEK9, NELL1, NELL2, NEMF, NF2, NFKBIA, NFYA, NFYB, NGRN, NHERF2, NHLRC1, NHSL1, NID2, NIN, NIPAL3, NIPSNAP1, NIPSNAP2, NKAIN2, NKX3-1, NLN, NLRP4,
NNT, NOG, NOL12, NOP2, NOPCHAP1, NPAP1, NRCAM, NRDE2, NRXN3, NSMAF, NSUN2, NT5DC3, NT5M, NTN1, NUBPL, NUCKS1, NUDT3, NUDT4, NUMB, NUP50, NUP88, NVL, NXN, NXPH4, NYNRIN,
ODAD2, OMA1, OR52W1, OTUB2, OTX2, OVCA2, OXA1L, OXCT1, OXNAD1, P3H3, P4HA1, PA2G4, PACS2, PACSIN2, PAFAH1B1, PALS1, PANX2, PAPOLA, PAPPA, PAQR5, PAQR8, PARM1, PARP1, PARP2, PATZ1,
PAWR, PAX9, PBK, PBX2, PCCB, PCDH17, PCDHGC5, PCK2, PCM1, PCNX4, PCOLCE2, PCP4L1, PCSK6, PCYOX1L, PDE3A, PDGFD, PDGFRL, PDK3, PDPK1, PDXP, PEG10, PELP1, PEMT, PEX26, PFAS,
PFKFB4, PFKP, PFN2, PGAM5, PGRMC2, PHACTR1, PHB2, PHC1, PHEX, PHF23, PHF5A, PHGDH, PHLDA1, PHLDA3, PHTF2, PHYHD1, PIGL, PIM2, PIMREG, PINX1, PIR, PITHD1, PITPNA, PITPNB, PKIA,
PLA2G7, PLA2R1, PLAGL1, PLAT, PLCB2, PLCXD1, PLD2, PLD5, PLD6, PLEK2, PLEKHA5, PLEKHG4B, PLIN2, PLOD2, PLPBP, PLPP2, PLPP3, PLPPR2, PLSCR3, PLXNB2, PLXNC1, PMS2, PNMA1, PNMA2, PNPLA3,
POC1B, POLDIP3, POLE2, POLE3, POLN, POLR1A, POLR2A, POLR3B, POLR3D, POLR3G, POLR3H, POMGNT1, POMT2, PON2, PPIL2, PPM1F, PPM1H, PPP1CC, PPP1R10, PPP1R12C, PPP1R3B, PPP2R2A, PPP2R3C, PPP2R5E, PPP3CC,
PPP4R3A, PPP4R4, PPY, PRAG1, PRAMEF9, PRDM4, PRDM8, PRELID3B, PRICKLE1, PRKAB2, PRKACB, PRKCH, PRKD1, PRKG1, PRKN, PRMT5, PRMT6, PRPF8, PRPSAP2, PRRG3, PRRX1, PRTFDC1, PSAT1, PSD3, PSEN1,
PSMC1, PSMD5, PSPH, PTBP2, PTCHD1, PTCHD4, PTGER2, PTGER4, PTGES3, PTGFRN, PTGR2, PTK2B, PTMS, PTP4A2, PTPN9, PTPRM, PTPRU, PTPRZ1, PUS7, PXMP2, PYGL, PYROXD1, R3HCC1, R3HDM2, RAB15,
RAB19, RAB2B, RAB31, RAB34, RAB38, RAB3C, RAB5B, RABEP1, RABL2B, RACGAP1, RAD52, RAMP2, RAN, RANBP1, RANGAP1, RANGRF, RAP1B, RAP2C, RAPGEF3, RASGEF1B, RASL11B, RASSF3, RBBP7, RBBP9, RBFOX2,
RBM12, RBM23, RBM25, RBM34, RBM8A, RBMS1, RBMX, RCOR1, RDH10, REEP4, RERG, RFLNB, RFTN1, RGS16, RGS17, RGS3, RHNO1, RHOBTB2, RHOU, RIMKLA, RIMKLB, RIN3, RIOX2, RIPK1, RNASE12,
RND2, RNF145, RNF152, RNF157, RNF167, RNF215, RNGTT, RNPS1, RORA, RPAIN, RPH3AL, RPL22L1, RPL26, RPL6, RRM2, RRP15, RRP7A, RSL24D1, RSPO2, RTCA, RTL10, RTL6, RTN1, RTN4RL1, RUNX1T1,
RXYLT1, RYR1, SACK1G, SACK1H, SALL2, SAMD11, SARAF, SART3, SAT2, SCARA3, SCARB1, SCARB2, SCARF2, SCD, SCFD1, SCIN, SCMH1, SCN9A, SCO1, SCUBE1, SCUBE3, SDC1, SDC2, SDC3, SDR39U1,
SEC23A, SELENOP, SENP1, SENP3, SEPTIN8, SERBP1, SERPINE2, SERPINF1, SERTM1, SESN1, SESN2, SET, SETD3, SFPQ, SFRP1, SGCD, SGSM2, SH2B3, SH2D2A, SH2D4A, SH3BGRL, SH3BGRL2, SHANK3, SHISA2, SHMT1,
SHMT2, SHPK, SIAE, SIGLEC5, SINHCAF, SIPA1L2, SIX1, SIX4, SLC12A7, SLC16A1, SLC16A13, SLC16A14, SLC16A9, SLC1A4, SLC24A3, SLC25A1, SLC25A11, SLC25A17, SLC25A21, SLC25A29, SLC25A37, SLC2A10, SLC30A7, SLC35D2, SLC35G1,
SLC37A3, SLC38A1, SLC38A2, SLC39A10, SLC39A14, SLC39A9, SLC43A1, SLC43A2, SLC47A1, SLC6A13, SLC6A15, SLC6A8, SLC6A9, SLC71A1, SLC7A1, SLC7A11, SLC7A2, SLC7A5, SLC7A8, SLCO2A1, SLCO3A1, SLIT3, SLITRK4, SLPI, SMARCB1,
SMARCD1, SMC1A, SMCR8, SMG6, SMIM45, SMIM8, SMOC1, SMTNL2, SMYD4, SNAP25, SNAP29, SNW1, SNX31, SNX6, SNX7, SNX9, SORBS3, SORCS1, SOX11, SOX5, SOX7, SOX9, SP9, SPAG7, SPARC,
SPATA18, SPATA45, SPECC1, SPECC1L, SPOCK1, SPON1, SPRING1, SPRYD4, SPTLC2, SQLE, SREBF1, SREBF2, SRP54, SRP9, SRR, SRRD, SRRM1, SRSF3, SRSF6, SSBP3, SSH1, ST13, ST3GAL1, ST3GAL3, ST6GALNAC5,
ST8SIA2, STC1, STC2, STEAP1B, STING1, STK26, STK31, STMN3, STON2, STRN3, STUM, STX16, STX2, STX8, STXBP6, SUCLG2, SUDS3, SULF2, SULT1A1, SULT1C4, SULT4A1, SUMF2, SUOX, SUPT16H, SYAP1,
SYBU, SYCE3, SYDE1, SYNDIG1, SYNJ2BP, SZRD1, TACC2, TARBP1, TARS1, TBC1D15, TBC1D22A, TBC1D2B, TBK1, TC2N, TCEA2, TCFL5, TCN2, TCTN1, TDG, TDP1, TECPR2, TEDC2, TENM3, TENM4, TFCP2,
TGFB2, TGFB3, THEM4, THNSL1, THOC5, THSD4, THSD7A, THSD7B, TICAM1, TIGAR, TIGD5, TIMELESS, TIMM22, TIMP3, TIMP4, TIPRL, TJP2, TKFC, TLCD2, TLCD3A, TLE3, TM7SF3, TMBIM4, TMBIM6, TMCC3,
TMED10, TMED2, TMED4, TMED8, TMEM100, TMEM106B, TMEM106C, TMEM107, TMEM116, TMEM121, TMEM132B, TMEM135, TMEM163, TMEM164, TMEM179, TMEM181, TMEM220, TMEM237, TMEM256, TMEM263, TMEM267, TMEM268, TMEM271, TMEM31, TMEM69,
TMPO, TMSB4X, TMTC1, TMTC2, TMX1, TNFRSF10A, TNFRSF10B, TNFRSF10D, TNFSF15, TNKS, TNNC1, TNRC18, TOB2, TOM1L2, TOMM20, TOMM22, TOMM34, TOP3A, TOX, TOX3, TP53, TPD52L2, TPST2, TRABD2B, TRAF3,
TRAPPC1, TRERF1, TRHDE, TRIAP1, TRIB1, TRIM16, TRIM35, TRIM65, TRIM71, TRIM9, TRIOBP, TRIP11, TRIP6, TRMT2A, TRMT5, TRPM4, TRPV1, TRPV3, TSC22D3, TSEN15, TSFM, TSHZ3, TSNAX, TSPAN12, TSPAN2,
TSPO, TSR1, TSTD1, TTC19, TTC38, TTC7B, TTLL10, TTLL12, TULP3, TUSC3, TVP23B, TWIST2, TXLNA, TXLNG, TXNDC16, TXNRD1, UBASH3B, UBE2C, UBE2G1, UBE2L3, UBE2N, UBE2Q2, UBE2QL1, UBE2V2, UBE3B,
UBTF, UCP2, ULBP1, ULK2, UNC119B, UNC13A, UNC5B, UNC5D, UNG, USP1, USP11, USP14, USP18, USP25, USP46, USP9X, UTP11, UTP14C, UXT, VAMP2, VAPB, VASH1, VAV3, VCAN, VCPKMT,
VEZT, VGLL4, VPS33A, VPS36, VPS37A, VPS53, VRK1, VSTM4, VTI1B, WARS1, WARS2, WDR20, WDR25, WDR3, WDR89, WNT5A, WSCD1, XBP1, XK, XPNPEP1, XPNPEP3, XPO7, XPOT, XPR1, XRCC3,
XRCC6, XYLT1, YARS1, YBX3, YDJC, YEATS4, YLPM1, YRDC, YWHAE, YWHAH, YWHAZ, YY1, ZBED3, ZBTB1, ZBTB12, ZC3H14, ZC3H7B, ZCCHC12, ZDHHC15, ZDHHC2, ZDHHC22, ZFP92, ZFX, ZMAT3, ZMYM4,
ZNF140, ZNF141, ZNF18, ZNF219, ZNF232, ZNF239, ZNF268, ZNF286A, ZNF287, ZNF354C, ZNF362, ZNF385A, ZNF395, ZNF410, ZNF503, ZNF512B, ZNF521, ZNF532, ZNF544, ZNF551, ZNF596, ZNF624, ZNF660, ZNF664, ZNF692,
ZNF711, ZNF740, ZNF747, ZNF772, ZNF84, ZNF880, ZNHIT6, ZP3, ZRSR2, ZSCAN18, ZSWIM7

Gene list: GSE158834 12 V 6 PALMITIC ACID HUMAN
Study: GSE158834
